# TP53_DEPLETION_GDS4070_451_human_MDA-MB-231 breast cancer cells (depleted of MUTANT-p53)

Organism: Homo sapiens
Source: Harmonizome dataset GEO Signatures of Differentially Expressed Genes for Gene Perturbations
Set type: gene perturbation
Association: gene-gene associations by differential expression of gene A following perturbation of gene B
Measurement: gene expression by microarray

Increased expression (243):
ABCD4 ADAM22 AFF3 AGL AGR2 AGRN AIMP2 AKR1B1 ALDH8A1 AMMECR1 ANK2 ANKRD10 ANKRD2 ANKRD46 ANKRD55 ANTKMT ARFGAP1 ARHGEF3 ARID5B ARRB1 ATP10D ATP8A1 ATPAF2 ATXN1 AZGP1
B4GALT5 BAG3 BAIAP2 BBS1 BFSP1 BTBD8 CAPN10 CASK CAV1 CBLB CBX3 CCDC144A CCDC71 CCRL2 CDH19 CDH7 CDKN1A CLIC3 CNPY4 COX4I1 CPNE3 CREG1 CRTAM CTR9 CXCL12
CYBA DAPK2 DDIT4 DHCR7 DMBT1 DNAAF1 DNAJB9 DUSP5 EDNRB EI24 ELOVL4 ELOVL6 EML4 EVX1 F10 FAM107A FBL FCMR FDFT1 FLII FLRT2 FXYD1 GATC GFPT2 GGCX
GNAO1 GNB5 GPR162 GPR171 GRAMD2B GTF2E1 GUCA1A H1-2 H2AC11 H2AC6 H2BC10 H2BC12 H2BC12L H2BC17 H2BC21 H2BC4 H2BC5 H2BC6 H2BC7 H2BC9 H3C10 HAP1 HAS2 HEATR1 HERC1
HMGA2 HMGCS1 HPGD HSPA5 HTR5A ID3 ID4 IDH1 IDI1 IL6 ITGA10 KLF11 KLF15 KLHL25 KLHL4 KLRC3 LARP6 LDB2 LEPROTL1 LMTK2 LPIN1 LRP5 LRRC2 LUM LZTFL1
MAG MAP3K3 MAP7D1 MAPK6 MAPK8IP2 MAPT MARK4 MATCAP2 MCF2L MGAT4B MICB MIR622 MLLT1 MMUT MOSPD2 MPV17 MRPL49 NACC2 NDUFA2 NDUFB2 NECTIN3 NEURL1 NINJ2 NIPAL2 NIT1
NKIRAS2 NOVA2 NPPB NR4A2 NSMF OGT OPN3 OR7E14P OTUB2 PAMR1 PCNX1 PDE6B PDIA2 PEG10 PENK PER1 PFKFB3 PFN2 PGRMC1 PHLDA3 PLAG1 PLEKHG3 PPARGC1A PPP1CB PPP1R17
PRICKLE3 PROX1 PRR5L PTPN1 PTPRR PURA PYY2 RAB17 RAD1 RALYL RHOBTB1 RLBP1 RNF38 RRP1B RUBCN RXRG SACK1E SACM1L SAFB2 SCD SCGB1A1 SEPTIN8 SERINC5 SGMS1 SIGLEC8
SIX5 SLC17A4 SLC17A5 SLC25A31 SLC29A2 SLC38A4 SLC5A3 SNX3 SOX4 SQLE SYNGR4 TAS2R3 TET3 TIMP3 TIMP4 TMEM45A TNFRSF11B TNFSF8 TNS3 TPD52L1 TRABD TRIB2 TSC1 TTC12 USP6NL
VHL VPS35 WDR18 WDR25 WFS1 XIST YIPF1 ZBED5 ZBTB22 ZC3H13 ZCCHC4 ZFHX4 ZFPL1 ZMIZ1 ZNF280D ZNF3 ZNF473 ZSCAN2

Decreased expression (228):
POMP, ADGRG6, SRCAP, CRISPLD2, ANP32B, PEX14, TNIP2, MPPED1, THY1, ACTR2, UGCG, NPBWR2, MAGT1, CDC50A, ZNF747, TBC1D1, GGT5, PSAT1, SLC34A2, COCH, HHAT, SUSD5, TFPI2, CEACAM7, POLR1F,
CD209, WDR43, CCNE2, P2RX7, SLC9A6, RAB11FIP4, STARD7, TATDN2, SLC29A3, DHODH, POLB, TOP6BL, ARAF, IFNW1, EFNB3, PNMA8A, ATP5MF, LMO2, RNF139, GORASP1, POP5, WASHC4, CREBL2, FAM169A, RCN1,
STEAP1B, ABCC9, UQCR10, NFASC, TNFAIP3, HOOK1, CLC, PEA15, CSNK1D, LOXL1, MBD2, KIR2DS2, SLC10A3, HUNK, ST13, TYK2, IFI44, PRODH, LAPTM5, DRD1, ODC1, NOVA1, MSRB1, CREBBP, TP53,
MTDH, PSMC1, CEACAM3, ATF1, LANCL1, OR10H1, ICMT, MMP25, EPB41L4A, AKAP12, RASGRP1, HERC6, SLC12A8, ELOCP28, FSTL1, MMP1, TSSK1B, DAZAP2, FBXW11, ERCC3, GNAZ, B4GALT6, RGSL1, COPG2IT1, PRPF3,
ANGPT4, HNRNPUL1, GCLM, MAOA, RPS7, EIF5B, ATP6V1B2, DCLK1, CCNA1, COPB2, TRD, PMS2P2, NOP14-AS1, IFITM1, RAPGEF1, CACYBP, ABCA2, PRSS12, ATRX, ENTPD2, DEPDC5, PCSK1N, GRAP, TUBGCP4, SPN,
COBLL1, FOXD1, BORCS8, NAP1L3, PDHA2, SLC19A1, PCYOX1, SSTR3, NSUN5P1, CHEK1, RPS14P3, SEMA3A, WDR37, CNTN6, ABHD5, CYP2D6, STRN3, F2RL3, SULT2B1, SELE, MINPP1, MRPS16, SDC1, IQSEC3, MRE11,
OR7C1, ACSM1, SERTAD2, JTB, TMEM50B, HEPH, NECTIN2, ZNF551, DDX60, IQCK, EXD3, MVD, PKLR, FABP7, FOXI1, PANX1, FAM168A, FOXC1, ALDH1A3, DBT, EGLN3, PRDM14, CPB1, SECTM1, SMAD9,
HPRT1, ARHGAP28, LAMB1, ISG20, SIK2, PSMB5, CYP11A1, LAMC2, PTS, RPA4, SDK2, NUDT15, EMP1, FBP1, RGS20, MGAM, PPIP5K2, RNF208, CITED2, TMEM185B, TNFRSF11A, RPL7A, ECM1, DAGLA, HLA-DRB4,
TNIK, SETMAR, ARB2A, TPH1, STN1, SERPINE1, STX18, PRSS3, FSTL3, HNRNPAB, BRINP2, OASL, THSD4, SAMHD1, S100B, FANCF, RAB21, MAP3K5, DOK4, CYP27A1, SLC26A2, CNBP, ERLIN2, PAQR3, TMEM177,
RPL36, ZNF271P, TNFRSF10D

Study: GDS4070
Link: http://www.ncbi.nlm.nih.gov/geo/query/acc.cgi?acc=GDS4070
